Gene list: NSC95682
Species: Homo sapiens
Database: Harmonizome dataset DeepCoverMOA Drug Mechanisms of Action
Link: https://pubchem.ncbi.nlm.nih.gov/compound/262237
Set type: drug perturbation
Association: gene-small molecule associations by differential expression of gene following small molecule perturbation
Measurement: protein expression by mass spectrometry

High expression (100):
PIWIL2, ALDH1A1, TRIM29, SEZ6L2, SMPD1, RNPEPL1, SF1, ABCD4, ATP6V1F, GREB1, CEP112, MGA, RGN, CHAC2, CEP295, CCDC112, LRRC8B, DCHS2, MEST, TBP, DNLZ, SLC35F2, SLC25A21, PET100, PCGF3,
EGR1, ZNF3, COMMD3, ANTKMT, BTBD1, ASB3, CASP2, WDR20, ADGRF1, TRAIP, DTWD2, TMEM64, ABHD2, RPGR, TSLIG3C, PEX26, NEK3, TIMM8A, ADCY6, ARSD, NCOR1, RNF220, ZBTB4, BAD, FBLL1,
CHAC1, RNF135, RWDD2B, YAF2, RNASEH1, ATAD2B, HYCC2, MOCS1, RPL22L1, TASP1, MIEN1, SMAD3, WWC2, MORC4, MPND, DDX4, GPN3, OXNAD1, NR2F2, HROB, PLPP6, SEL1L3, EED, MICAL2, TAF2,
CEP63, SBSN, ZNF576, CCNL1, ALDH1A3, SOCS2, MYO15A, USP53, PRICKLE3, TMEM14C, ALS2CL, BET1, COMMD6, B4GALT2, TEAD2, TAF1A, KIFAP3, DRC4, ASAH1, PSMG4, LTAP1, RNF8, TBCK, ZNF417, COX18

Low expression (99):
SEMG1, NDEL1, GVINP1, ITM2B, PSAP, BLOC1S3, ACTBL2, TNFSF9, CNBP, MIIP, ARID5B, STMN1, APOB, COMMD10, CEP85L, H2AC18, CROCC2, SERINC1, MYH1, MYBPC1, AHR, MISP3, MLLT6, CD63, UBE2G2,
ENTREP3, CETN1, DOCK11, KCNK5, WTAP, KANK3, GON7, ZYX, OPTN, FGFBP1, DBNL, RAMAC, DERPC, LPIN1, IFITM3, NFE2L1, GCC1, NR1D2, APOE, ABTB1, GALNT14, EMC8, ZNF771, HMGCR, TGFB1I1,
TUBAL3, IGBP1, GLA, PNKD, NCOA4, IFT22, SS18, FHIT, STMN2, SLC39A3, OMA1, MCRIP2, C1orf50, RAB26, TREX1, PSIP1, TSC22D4, BRD8, TFAP4, DPYSL2, ABCA13, KMT2B, SLC6A8, SH2D5, UNC119,
TANC2, ADGRG1, BAG3, KIAA0513, TMEM135, HNF4A, PTMS, MOSPD3, FOXP1, PLK4, H2BC26, MRPL32, PCSK9, TNS2, CRCP, DPY19L4, PRRX2, NFXL1, ICA1, CAND2, NRXN3, SLC22A5, MAGEB1, FUBP1
